# BRD-K65182930_NVP-AUY922_HEPG2_24_h_0.04_um

Organism: Homo sapiens
Source: Harmonizome dataset LINCS L1000 CMAP Signatures of Differentially Expressed Genes for Small Molecules
Set type: small molecule perturbation
Association: gene-small molecule associations by differential expression of gene following small molecule perturbation
Measurement: gene expression by L1000 assay

Increased expression (102):
- 1060P11.3
- ABI1 (abl interactor 1)
- ADAM28 (ADAM metallopeptidase domain 28)
- ADAMDEC1 (ADAM like decysin 1)
- ADH1B (alcohol dehydrogenase 1B (class I), beta polypeptide)
- AKR1C1 (aldo-keto reductase family 1 member C1)
- AKR1C2 (aldo-keto reductase family 1 member C2)
- AKR1C3 (aldo-keto reductase family 1 member C3)
- AQP9 (aquaporin 9)
- ARL6IP1 (ARL6 interacting reticulophagy regulator 1)
- ASMTL (acetylserotonin O-methyltransferase like)
- ATP1B1 (ATPase Na+/K+ transporting subunit beta 1)
- ATP2B1 (ATPase plasma membrane Ca2+ transporting 1)
- BAG3 (BAG cochaperone 3)
- BBX (BBX high mobility group box domain containing)
- BCL2A1 (BCL2 related protein A1)
- BNIP3L (BCL2 interacting protein 3 like)
- C1orf115 (chromosome 1 open reading frame 115)
- CCNG2 (cyclin G2)
- CD59 (CD59 molecule (CD59 blood group))
- CFLAR (CASP8 and FADD like apoptosis regulator)
- CGA (glycoprotein hormones, alpha polypeptide)
- CHPT1 (choline phosphotransferase 1)
- CLDN8 (claudin 8)
- CLEC2B (C-type lectin domain family 2 member B)
- CLSTN1 (calsyntenin 1)
- CLU (clusterin)
- COQ8A (coenzyme Q8A)
- CPVL (carboxypeptidase vitellogenic like)
- CSTB (cystatin B)
- CYTH1 (cytohesin 1)
- DAB2 (DAB adaptor protein 2)
- DKK1 (dickkopf Wnt signaling pathway inhibitor 1)
- DUSP14 (dual specificity phosphatase 14)
- DYNC1LI2 (dynein cytoplasmic 1 light intermediate chain 2)
- EED (embryonic ectoderm development)
- FBXO11 (F-box protein 11)
- FNBP1 (formin binding protein 1)
- FOXJ3 (forkhead box J3)
- GLUL (glutamate-ammonia ligase)
- GPC3 (glypican 3)
- GPNMB (glycoprotein nmb)
- GPRC5B (G protein-coupled receptor class C group 5 member B)
- GULP1 (GULP PTB domain containing engulfment adaptor 1)
- HBP1 (HMG-box transcription factor 1)
- HECA (HECA ribonucleoprotein granule regulator)
- HIPK1 (homeodomain interacting protein kinase 1)
- HSPA1A (heat shock protein family A (Hsp70) member 1A)
- HSPB1 (heat shock protein family B (small) member 1)
- IFRD1 (interferon related developmental regulator 1)
- IGLL1 (immunoglobulin lambda like polypeptide 1)
- IL1R2 (interleukin 1 receptor type 2)
- IL7R (interleukin 7 receptor)
- KIF5B (kinesin family member 5B)
- KLHL24 (kelch like family member 24)
- LGMN (legumain)
- LTF (lactotransferrin)
- MARCKS (myristoylated alanine rich protein kinase C substrate)
- MME (membrane metalloendopeptidase)
- MPZL1 (myelin protein zero like 1)
- MTCH1 (mitochondrial carrier 1)
- MXD4 (MAX dimerization protein 4)
- MYO10 (myosin X)
- MYO5A (myosin VA)
- NR3C1 (nuclear receptor subfamily 3 group C member 1)
- NRIP1 (nuclear receptor interacting protein 1)
- NTRK2 (neurotrophic receptor tyrosine kinase 2)
- OSER1 (oxidative stress responsive serine rich 1)
- P4HA1 (prolyl 4-hydroxylase subunit alpha 1)
- P4HA2 (prolyl 4-hydroxylase subunit alpha 2)
- PDHX (pyruvate dehydrogenase complex component X)
- PDLIM1 (PDZ and LIM domain 1)
- PFKL (phosphofructokinase, liver type)
- PFN2 (profilin 2)
- PI3 (peptidase inhibitor 3)
- PIK3R1 (phosphoinositide-3-kinase regulatory subunit 1)
- PLEKHF2 (pleckstrin homology and FYVE domain containing 2)
- PTGER4 (prostaglandin E receptor 4)
- PTTG1IP (PTTG1 interacting protein)
- QPRT (quinolinate phosphoribosyltransferase)
- RYBP (RING1 and YY1 binding protein)
- SARAF (store-operated calcium entry associated regulatory factor)
- SCUBE2 (signal peptide, CUB domain and EGF like domain containing 2)
- SERINC3 (serine incorporator 3)
- SERPINA3 (serpin family A member 3)
- SF3B1 (splicing factor 3b subunit 1)
- SLC25A36 (solute carrier family 25 member 36)
- SLC46A3 (solute carrier family 46 member 3)
- SLIT2 (slit guidance ligand 2)
- SOD1 (superoxide dismutase 1)
- TBC1D4 (TBC1 domain family member 4)
- TMT1A (thiol methyltransferase 1A)
- TNPO1 (transportin 1)
- TTC3 (tetratricopeptide repeat domain 3)
- TXNIP (thioredoxin interacting protein)
- UBXN7 (UBX domain protein 7)
- UGCG (UDP-glucose ceramide glucosyltransferase)
- UGDH (UDP-glucose 6-dehydrogenase)
- USP33 (ubiquitin specific peptidase 33)
- USP7 (ubiquitin specific peptidase 7)
- WDR48 (WD repeat domain 48)
- ZDHHC7 (zDHHC palmitoyltransferase 7)

Decreased expression (110):
ABCC3, ACTA2, ANKRD10, ANKRD36B, APEX1, AQP3, AREG, ATP5MC1, BAZ1A, C11ORF48, CCN1, CD200, CD24, CEACAM5, CEMIP, CHMP4A, CNDP2, COA3, CST1, CYCS, DCN, DESI1, DPH2, DPYSL3, DUSP6,
EMG1, ERGIC2, EXT1, FABP5, FAM216A, FANCG, FOLR1, FXYD3, GALE, GATM, GPX1, HILPDA, HOPX, ICAM1, ID1, ID3, IER3, INHBA, IPO4, KCTD14, KRT18, LAMP3, LIF, LMCD1, LOC100505650,
LUM, MALL, MEA1, MPV17, MPZL2, MRPL12, MRPL24, MRPL57, MSLN, MSRB1, MX1, NLRP2, NME1, NUTF2, ORMDL2, OXLD1, PHLDA1, PIGF, PLAAT3, PLAT, PNP, PREB, PTGIS, PYCR1, RECQL,
RNF128, RRM2, RXYLT1, S100A6, SCGB2A1, SDC1, SERPINB9, SERPINE1, SERPINE2, SFRP4, SIGMAR1, SLC16A3, SNF8, SPRY4, SPTSSA, SRM, SRSF7, STK10, STRA13, TAGLN, TCFL5, TFPI2, THTPA, TIMM8B, TLCD3A,
TMEM223, TNFRSF12A, TP53I3, TSPAN5, TUBG1, TYMS, UBE3C, VCAN, XBP1, ZNF593
